Gene set: CPC016 A375 6H-pd 160170-10.0
Species: Homo sapiens
Database: Enrichr library LINCS L1000 Chem Pert
Set type: genes differentially expressed after treatment with a drug or compound
Resource: https://clue.io/

Up-regulated or higher (13):
SMC1A, PTK2B, DCUN1D4, CEP97, BSPRY, CDHR1, GYS1, DICER1, ALDOB, C2, SYNGR3, ADAR, DBP

Down-regulated or lower (14):
- BIRC3 (baculoviral IAP repeat containing 3)
- COL6A1 (collagen type VI alpha 1 chain)
- EYA2 (EYA transcriptional coactivator and phosphatase 2)
- CDC42BPA (CDC42 binding protein kinase alpha)
- LHX2 (LIM homeobox 2)
- SLC30A10 (solute carrier family 30 member 10)
- SLC38A6 (solute carrier family 38 member 6)
- FAM120A (family with sequence similarity 120 member A)
- NRG1 (neuregulin 1)
- DPT (dermatopontin)
- CENPS (centromere protein S)
- DHDDS (dehydrodolichyl diphosphate synthase subunit)
- HTR3A (5-hydroxytryptamine receptor 3A)
- PLEKHH3 (pleckstrin homology, MyTH4 and FERM domain containing H3)
